phthalylsulfathiazole-3371
Homo sapiens, Harmonizome dataset CMAP Signatures of Differentially Expressed Genes for Small Molecules

Set type: small molecule perturbation
Association: gene-small molecule associations by differential expression of gene following small molecule perturbation
Measurement: gene expression by microarray

Increased expression (99):
- DAO (D-amino acid oxidase)
- PTPRB (protein tyrosine phosphatase receptor type B)
- ADGRL1 (adhesion G protein-coupled receptor L1)
- HOXC4 (homeobox C4)
- LMNA (lamin A/C)
- COX6A2 (cytochrome c oxidase subunit 6A2)
- LCOR (ligand dependent nuclear receptor corepressor)
- BAIAP3 (BAI1 associated protein 3)
- RAI2 (retinoic acid induced 2)
- LYL1 (LYL1 basic helix-loop-helix family member)
- SYDE1 (synapse defective Rho GTPase activating protein 1)
- ARVCF (ARVCF delta catenin family member)
- KDM4B (lysine demethylase 4B)
- IGSF6 (immunoglobulin superfamily member 6)
- APC2 (APC regulator of Wnt signaling pathway 2)
- MX1 (MX dynamin like GTPase 1)
- HOXA11 (homeobox A11)
- TBXA2R (thromboxane A2 receptor)
- PIPOX (pipecolic acid and sarcosine oxidase)
- TKTL1 (transketolase like 1)
- PEX3 (peroxisomal biogenesis factor 3)
- MSX2 (msh homeobox 2)
- NR4A1 (nuclear receptor subfamily 4 group A member 1)
- BCAT2 (branched chain amino acid transaminase 2)
- MRPL41 (mitochondrial ribosomal protein L41)
- CAMK2B (calcium/calmodulin dependent protein kinase II beta)
- CEP152 (centrosomal protein 152)
- RAB40C (RAB40C, member RAS oncogene family)
- TCN1 (transcobalamin 1)
- HECW1 (HECT, C2 and WW domain containing E3 ubiquitin protein ligase 1)
- SULT4A1 (sulfotransferase family 4A member 1)
- ROR2 (ROR family WNT receptor 2)
- PIP (prolactin induced protein)
- TPMT (thiopurine S-methyltransferase)
- SPP1 (secreted phosphoprotein 1)
- CTSZ (cathepsin Z)
- BIRC7 (baculoviral IAP repeat containing 7)
- KLRD1 (killer cell lectin like receptor D1)
- CACNB1 (calcium voltage-gated channel auxiliary subunit beta 1)
- CYP2C19 (cytochrome P450 family 2 subfamily C member 19)
- MAPK8IP3 (mitogen-activated protein kinase 8 interacting protein 3)
- ETV4 (ETS variant transcription factor 4)
- SMG7-AS1 (SMG7 antisense RNA 1)
- ACP3 (acid phosphatase 3)
- F5 (coagulation factor V)
- TRIM29 (tripartite motif containing 29)
- C22orf46P (chromosome 22 open reading frame 46, pseudogene)
- SYN3 (synapsin III)
- GABBR2 (gamma-aminobutyric acid type B receptor subunit 2)
- MMP19 (matrix metallopeptidase 19)
- PTGDS (prostaglandin D2 synthase)
- AHSG (alpha 2-HS glycoprotein)
- FBXO21 (F-box protein 21)
- HR (HR lysine demethylase and nuclear receptor corepressor)
- ELSPBP1 (epididymal sperm binding protein 1)
- SLC17A7 (solute carrier family 17 member 7)
- GPER1 (G protein-coupled estrogen receptor 1)
- MOCS1 (molybdenum cofactor synthesis 1)
- TRPM3 (transient receptor potential cation channel subfamily M member 3)
- SAG (S-antigen visual arrestin)
- FRK (fyn related Src family tyrosine kinase)
- KIF5A (kinesin family member 5A)
- HMGA2 (high mobility group AT-hook 2)
- APOM (apolipoprotein M)
- IGLJ3 (immunoglobulin lambda joining 3)
- ERN2 (endoplasmic reticulum to nucleus signaling 2)
- RUNX1 (RUNX family transcription factor 1)
- LY6G6C (lymphocyte antigen 6 family member G6C)
- MYOG (myogenin)
- GPR20 (G protein-coupled receptor 20)
- OR2F1 (olfactory receptor family 2 subfamily F member 1)
- ADGRA2 (adhesion G protein-coupled receptor A2)
- PDE4DIP (phosphodiesterase 4D interacting protein)
- SLC30A3 (solute carrier family 30 member 3)
- ODAD2 (outer dynein arm docking complex subunit 2)
- DAPK2 (death associated protein kinase 2)
- CEACAM7 (CEA cell adhesion molecule 7)
- MRTFA (myocardin related transcription factor A)
- HGF (hepatocyte growth factor)
- TAGLN3 (transgelin 3)
- AGFG1 (ArfGAP with FG repeats 1)
- CEP41 (centrosomal protein 41)
- MMP11 (matrix metallopeptidase 11)
- PENK (proenkephalin)
- HEY1 (hes related family bHLH transcription factor with YRPW motif 1)
- C8orf17 (chromosome 8 putative open reading frame 17)
- SNW1 (SNW domain containing 1)
- HCN2 (hyperpolarization activated cyclic nucleotide gated potassium and sodium channel 2)
- RPLP2 (ribosomal protein lateral stalk subunit P2)
- REPS1 (RALBP1 associated Eps domain containing 1)
- CACNG1 (calcium voltage-gated channel auxiliary subunit gamma 1)
- EPHB2 (EPH receptor B2)
- AKAP6 (A-kinase anchoring protein 6)
- DGCR8 (DGCR8 microprocessor complex subunit)
- MMP3 (matrix metallopeptidase 3)
- SARM1 (sterile alpha and TIR motif containing 1)
- MT3 (metallothionein 3)
- KCNS1 (potassium voltage-gated channel modifier subfamily S member 1)
- NR2E3 (nuclear receptor subfamily 2 group E member 3)

Decreased expression (98):
ACBD4 ANP32A-IT1 AP1S1 AUTS2 BPHL CAMK1D CCDC186 CCNK CD82 CDKN2D CLDND1 CUZD1 CWF19L1 DEAF1 DIXDC1 DNAJC28 DNMT3A DTX2 EGLN3 EIF2S3 EPHX2 FAM131A FKBP5 GAMT GINS4
GLB1L GMPR GPATCH2L GPR27 GRTP1 GTF2I GUSBP3 H4C6 HMOX1 HNRNPUL2 HTR1E IGFBP6 ITGA3 JHY KANSL1L KCNK12 KIT LIN7A LY6D MAP3K1 MOCS3 MORC3 MTCP1 NEAT1 NHEJ1
NPFFR1 ODF2 OR7E156P OSMR PCOTH PDIA3 PGGHG PHACTR4 PHF14 PIM2 PIP5K1A PLA2G4C PLEKHF1 PMP22 PODNL1 PRELID3A RAB3IL1 RALGPS2 RASSF1 RCAN3 RHBG ROM1 RPL10L SCN1B SEMA4A
SERGEF SGCG SLC2A11 SLC46A3 STRN SUZ12P1 SYTL2 TARP TBC1D2 TEP1 TTLL1 UPP1 WDR76 XYLT2 ZBTB6 ZFHX2 ZIC3 ZNF134 ZNF230 ZNF286A ZNF394 ZNF639 ZSCAN2
